Gene set: Nuclear Sirna-Mediated Mettl3 Knockdown GSE130866 1
Species: Homo sapiens
Database: Enrichr library RNAseq Automatic GEO Signatures Human
Study: GSE130866
Set type: genes differentially expressed between conditions of a GEO RNA-seq study

Up-regulated or higher (250):
AC007192.4, AC010970.2, AC024592.12, ACTB, ACTG1, ACTN4, ADAM8, ADGRV1, AKT1, ALDH3A2, ALDOA, ALYREF, ANKRD20A1, ANLN, ANP32E, AP1B1, ARHGEF5, ASF1B, ASPM, ATAD2, ATF1, ATF4, AURKA, BCAT1, BLOC1S5-TXNDC5,
BRCA1, BROX, BUB1, C19orf33, C1RL, C22orf46P, C6orf62, CAPG, CAPRIN1, CAPZA1, CAST, CCNA2, CCNB1, CCNB2, CDC25B, CDC25C, CDCA7L, CDCA8, CDK1, CDK16, CENPF, CENPU, CEP55, CEP97, CFL1,
CGGBP1, CH17-260O16.1, CHMP3, CICP14, CIT, CKAP2, COMMD3-BMI1, CSRNP2, CTD-2021K4.1, CTD-2545G14.7, DEK, DHFR, DLGAP5, DNAJA1, DNAJC9, DSG2, DYNC2I2, ECT2, EEF1A1, EEF1B2, EHD1, EID1, EIF3D, ELK4, ENO1,
ETV1, F13A1, FAM111A, FAM20C, FANCI, FERMT1, FGFRL1, FMR1, FOXM1, FOXQ1, FTL, FZD6, GAPDH, GBA1, GMNN, GOLGA8S, GPX1, GPX4, GTF2IP12, GXYLT1P3, H2AC17, H2AC19, H2AZ1, H2AZ2, H2BC21,
H2BC4, H3C3, H4C15, HELLS, HJURP, HLTF, HMGA1, HMGB1, HMGB2, HMGN2, HNRNPA0, HNRNPF, HNRNPK, HNRNPUL2-BSCL2, HTATSF1P2, ID1, IDH1, ILF2, IQCE, IQGAP3, ITGB4, ITPR3, KATNAL1, KIF11, KIF20A,
KIF2C, KIF4A, KPNA2, KRT18, LAMA5, LAMC2, LAPTM5, LBR, LDHA, LGALS1, LIG1, LMNA, LMNB1, LOC102724594, LRRCC1, LSM3, MAD2L1, MAPK9, MARCKS, MCM3, MCM7, MDC1, MEA1, MKI67, MPRIP,
MT2A, MTRNR2L12, MTRNR2L4, MTRNR2L8, MUC5AC, MYH9, NADK, NCAPD2, NCAPG, NCAPH, NDC80, NEK2, NEMP1, NET1, NFYA, NRAS, NRSN1, NUCKS1, NUF2, NUSAP1, OAZ1, PABIR1, PBK, PKM, PLCG2,
PLEC, POM121B, POTEM, PPP2R3C, PRC1, PRIM1, PSMA5, PSMC1P1, PTGES3, PTMA, PTTG1, PYGB, RACGAP1, RAD21, RGPD2, RNASEH2A, RP11-572P18.1, RPL19, RPL9P8, RPLP0, RPLP2, RPS12, RPS2, RPS3A, RRM1,
RTKN, RUMY1, S100A6, SCD, SET, SH2B3, SH3PXD2A, SHMT2, SLC25A1, SLC25A5, SLC30A1, SLF2, SMARCA5, SMC1A, SMC4, SMG1P2, SMG1P4, SPINT2, SSX2IP, STMN1, TACC3, TCF19, TMEM71, TMPO, TMSB10,
TNFSF12-TNFSF13, TOP2A, TPI1, TPX2, TUBA1B, TUBB, TUBB4B, UBB, UBE2C, UHMK1, UNG, USP22, USP5, VDAC2, VIM, WDR62, XPOT, XXBAC-BCX105D18.9, YBX1, YWHAH, YWHAZ, ZGRF1, ZNF367, ZNF726, ZWINT

Down-regulated or lower (250):
ABHD12B, AC005752.10, AC013264.1, AC016549.1, AC024937.6, AC026248.1, AC026348.1, AC073333.1, AC113404.1, AC243687.1, ACVR1, ADAMTS9, AFG1L, AKAP13, AL023806.1, AL590235.1, ANGPT2, ANGPTL3, ANKHD1-EIF4EBP3, ANKRD1, ANKRD45, ANXA8, AOX2P, AP5S1, ARHGAP12,
ARHGEF28, ARHGEF34P, ARHGEF9, ARID3A, ARID5A, ARMC6, ASPH, ATP1A4, ATP6V0A1, AURKAP1, BLCAP, BMAL1, BMS1P17, BZW1P2, C18orf32, C1QTNF1, C1QTNF9, C3orf52, C8orf76, CARD9, CD151, CEMIP, CH17-258A22.4, CH17-472G23.2, CHORDC1,
COG3, COL12A1, COL27A1, CREB5, CRIM1, CSF2RA, CSGALNACT2, CSPG4P11, CTD-2192J16.20, CTDP1, CTH, CXCL1, CXCL8, DAND5, DDX10, DNAH14, DNALI1, DNHD1, DOCK9, DSTYK, DTNA, DUSP5, DUXAP9, ECHDC2, EFEMP1,
EHMT1, EID3, ELMOD3, EMG1, ENTPD1, ERRFI1, EVI5, EXT1, F3, FAM219B, FAM241A, FAM47E-STBD1, FAT1, FBN1, FBXO10, FBXW10B, FFAR4, FMNL2, FNDC3A, FNDC3B, GALNT2, GBP6, GCNT2, GCSAM, GNRHR2,
GPR83, GRAMD2B, GSTT1, GTF2H2C, GUCY2C, H2AC18, HAP1, HDAC9, HERC4, HMGA2, HRNR, HSPA5, HSPBAP1, IGF2BP2, IGF2R, IGFL2, IL6, INHBA, ITPR2, KDM2B, KDM7A, KIR3DX1, KLHDC2, KLHL25, LHFPL2,
LIX1L, LRRC57, LRRC69, LYZ, MAN2A1, MAPRE1, MARK2P8, MORF4L1P1, MT-ND1, MT-ND2, MT-ND3, MYORG, NAMPTP1, NDUFA11, NDUFA9P1, NEBL, NEK5, NIFKP4, NOC3L, NPC1, NUCLEOLINP1, NUDCD1, NUTM2E, OR2A20P, ORC6,
OSMR, P2RX4, P3H1, PALM2AKAP2, PCDHGA8, PCDHGB3, PCNX4, PDIA5, PHLDB2, PLA2G4C, PLGLB2, PLK2, POLL, POM121L14P, PRORSD1P, PSG5, PTDSS2, PTGS2, PTPRG, PTPRH, RALGAPA1P1, RASAL2, RBM17P2, RBMS3, RCAN1,
RGMB, RGPD1, RGPD3, RICTOR, RILPL1, RIMBP3, RNF141, RP11-1035H13.3, RP11-16E23.4, RP11-211A18.2, RP11-217O12.1, RP11-460N11.2, RP11-474L11.5, RP11-848G14.5, RPL23AP87, RPL9P32, RPS20P15, RUMY4, SARM1, SEMA6B, SERPINE1, SERPINE3, SH2B1, SH3RF1, SHE,
SHPK, SLC2A5, SLC43A2, SLC9C1, SMG1P1, SMG1P3, SMG1P5, SMG1P6, SPATA31G1, SPIN2A, ST3GAL2, STARD9, STKLD1, SYNPO, TAS2R43, TBC1D27P, TECRP1, TET3, TFR2, TFRC, TGFB2, THADA, THBS1, TLCD2, TM4SF19,
TMC7, TMEM14EP, TNFSF13, TNFSF15, TPST1, TRIO, TTC7B, TXNIP, UGCG, UGGT2, UNKL, UPK3BL1, USP32P2, USP53, VSX1, WWC1, WWC2, YBX3, ZFYVE9, ZNF233, ZNF556, ZNF587B, ZNF716, ZNF84, ZNF962P
